Organism: Homo sapiens
Source: Enrichr library RNAseq Automatic GEO Signatures Human
Set type: genes differentially expressed between conditions of a GEO RNA-seq study

Up-regulated or higher (250):
LRP1, INSIG1, RASL11A, FCRLA, GFPT2, CD300LB, CLCN7, PSME4, ANPEP, FGF2, GBE1, PLXNA3, SLC6A8, AGAP1, UCN2, FLNB, ARRDC4, CYP1B1, TNFRSF10D, MTCL2, RP11-2C24.9, SACK1H, CFLAR, MKLN1, TIPARP,
MAP1B, ZMIZ1, LCNL1, POLR2A, MIDN, SPEG, CD93, SLC6A6, CYP27B1, FCGR2B, CRABP2, EVI2B, DCHS1, RPTOR, EP300, ARHGAP30, CD226, ADGRE4P, MT1E, CD300A, MT1X, ALDOC, TCIRG1, FADS1, TM4SF1,
VPS53, RC3H1, PINLYP, NPIPA1, STC1, DCBLD2, MT2A, SMTN, TXNRD1, ANKRD1, RAPH1, AMPD3, ENO2, CXCL8, ENOSF1, THBD, TIMP3, TPPP2, ANGPTL4, KITLG, SLC16A6, FCHSD1, PFKFB4, SYNJ2, LAMA5,
IL23A, IGFN1, ACP5, FLYWCH1, TGM2, NQO1, HBEGF, UBR4, EP400, ATP13A3, CCDC57, SLC1A2, CCL4, HSPB7, SLC2A5, DOT1L, HCFC1, ZCCHC2, NFKBID, OR7E47P, USP9X, FLNC, BNIP3L, FCAR, FAP,
GIPC3, BTG2, GPR68, DNAH1, TRPV1, MSI2, TXNIP, HPCAL1, EEIG1, CMYA5, HSPG2, MT1G, SETD1B, PTGS2, PLOD2, PRPF8, PRF1, SEC16A, ARAP3, ARHGEF40, CREG1, HLA-DMA, HMGCS1, SERPINB2, RP11-206L10.2,
SPG7, ITPR2, SCD, CXCL2, GCLC, NBPF19, TNS1, ITGB8, RABGEF1, IGF2R, STRA6, HIPK2, MMP3, E2F7, C3, XKRX, MSC, DAGLA, STAC2, KCNC3, AHNAK, CDCP1, RBM3, MPZL1, GPAT3,
HOOK3, SLC26A11, CD300C, SHANK1, CXCL1, PRKDC, SH3BP2, MROH1, PURB, LGALS8, USP11, ATP2A3, GCLM, SYP, TEKTIP1, DDB1, KIAA0930, SOX13, GPI, IRGQ, SSH1, CFAP58, GPR153, NEDD4L, SZT2,
SON, PITPNM2, RRAD, SQSTM1, CCL3, MMP1, NLGN2, TBKBP1, MMP9, CDHR5, ATXN1, COL6A1, NES, MT1F, UBN2, NDRG1, TET3, ETV3L, IL1B, LIF, MRNIP, TRERF1, ATP1B2, ESPL1, CYB561A3,
KCNK3, CD109, FRMD4A, CHST15, TGM3, PPIF, NANOS1, MICAL2, AHNAK2, MYO1B, ETV3, BAALC, TUBB4B, KCNF1, MAST4, TMEM138, GNS, FER1L6, ANKRD11, KMT2D, HTT, GTF2IP20, BTBD19, NFKBIA, NPTX1,
GOLGA8A, ERO1A, LPXN, SLC2A1, TTC28, MAPK1IP1L, AHRR, CLN8, PTPRJ, TNF, DYNC1H1, MYRF, FADS2, ALDOA, ASAP1, DPYSL3, GOLGA3, CXCL3, HUWE1, APOA1, LDHA, DUSP4, SRCAP, COL7A1, CDKN1A

Down-regulated or lower (250):
AARS1, ABRACL, ADAMTS4, ADCK2, ADD3, ADGRE5, ADGRL1, ADRA2B, AK2, ALDH1L2, ANXA1, APOC1, APOE, AQP1, ARHGAP18, ARHGEF3, ARL4C, ARRB2, ASNS, ASS1, ATF3, ATF4, ATF5, ATP6V0D2, B2M,
BBLN, BCL2A1, BCL2L11, BMI1, BTG1, BTN3A1, BTN3A2, CAPG, CARS1, CCDC162P, CCL5, CCR1, CD36, CD74, CD99, CDKN2C, CEBPG, CEMIP, CITED4, CLSTN3, CORO1A, CORO7, COTL1, CPM, CRTAP,
CTSC, CTSS, CXCL16, DBI, DDIT4, DDIT4L, DLX3, DNAJC1, DPYD, DUSP2, EEF1A2, ELN, EPRS1, EPSTI1, ERP29, F8A1, FCMR, FHL1, FN1, FOXP4, GAMT, GARS1, GAS7, GBP2, GBP5,
GDF15, GFI1, GIT1, GLIPR2, GMPR, GNG7, GNLY, GOLPH3, HAVCR2, HLA-A, HLA-B, HLA-C, HLA-DRB1, HLA-E, HMGA2, HOXA9, IFI16, IFI27, IFI35, IFI44, IFIT1, IFIT2, IFIT3, IFITM1, IFITM3,
IFNGR1, IGFBP3, IGFBP4, IL1R2, IL24, IL4I1, IL7R, ITGA3, ITM2C, KCNJ2, KCNQ1, KCTD12, KLHL2, LAIR1, LAP3, LGALS3BP, LGALS9, LITAF, LMO2, LMO4, LPAR6, LPL, LRP5, LRRC75A, LY6E,
MAF, MAFB, MARCO, MARS1, MEF2C, MERTK, METTL9, MGP, MMD, MMP7, MRC2, MSR1, MTHFD2, MX1, NCAM2, NCAPH, NCF2, NEDD9, NFIL3, NRROS, NUP210, NXN, OAS1, OAS2, OTX1,
P2RX4, PARP8, PARP9, PECAM1, PHGDH, PIK3AP1, PIK3CD, PIM1, PLSCR1, PLXDC2, PPBP, PSAT1, PSMB8, PSMB9, PTK7, PTP4A3, RANBP9, RCAN1, REEP3, RGS16, RGS2, RIN2, RPL11, RPL23, RPL26,
RPL27A, RPL29, RPL31, RPL34, RPL36A, RPL37, RPL39, RPS16, RPS19, RPS23, RPS4Y1, RPS8, RRAGD, RUBCNL, S100A4, SARS1, SASH1, SCARB2, SCRN1, SDS, SDSL, SENP6, SERPINA1, SERPINE2, SERPING1,
SGK1, SH3KBP1, SLAMF6, SLC11A1, SLC1A5, SLC38A1, SLC39A10, SLC39A11, SLC7A2, SLC7A5, SLC7A7, SLC9A7P1, SNHG32, SNTB1, SNX10, SORT1, SOX4, SP100, SPARC, SRGN, SSTR2, ST6GAL1, STAT1, TARS1, TCEA1,
TEX264, TEX9, TGFBI, THRA, TIPE3, TJP3, TMEM123, TMEM87B, TMSB4X, TNFAIP6, TNFRSF21, TOB1, TRIB3, TRIM22, TWIST1, UBE2F, UBE2J1, UBE2L6, USP1, USP18, VGLL4, VIPR1, YARS1, YBX3, ZFP36L1

Gene list: Thp H37Rv H37Ra Bcg GSE162729 3
Study: GSE162729
